Organism: Homo sapiens
Source: Harmonizome dataset LINCS L1000 CMAP Signatures of Differentially Expressed Genes for Small Molecules
Set type: small molecule perturbation
Association: gene-small molecule associations by differential expression of gene following small molecule perturbation
Measurement: gene expression by L1000 assay

Increased expression (27):
- 1060P11.3
- BCAM (basal cell adhesion molecule (Lutheran blood group))
- CCL2 (C-C motif chemokine ligand 2)
- CCN1 (cellular communication network factor 1)
- CDA (cytidine deaminase)
- CXCL3 (C-X-C motif chemokine ligand 3)
- FCER1A (Fc epsilon receptor Ia)
- FNBP1 (formin binding protein 1)
- FOSL1 (FOS like 1, AP-1 transcription factor subunit)
- FSTL1 (follistatin like 1)
- H2BC4 (H2B clustered histone 4)
- H2BC8 (H2B clustered histone 8)
- HOXB6 (homeobox B6)
- LDLR (low density lipoprotein receptor)
- MAGEA6 (MAGE family member A6)
- MT1E (metallothionein 1E)
- MT1F (metallothionein 1F)
- MT1H (metallothionein 1H)
- MT1HL1 (metallothionein 1H like 1)
- MT1X (metallothionein 1X)
- NTAN1 (N-terminal asparagine amidase)
- PHLDA1 (pleckstrin homology like domain family A member 1)
- S100A12 (S100 calcium binding protein A12)
- SERPINE1 (serpin family E member 1)
- SQOR (sulfide quinone oxidoreductase)
- TNIP1 (TNFAIP3 interacting protein 1)
- TSPAN4 (tetraspanin 4)

Decreased expression (39):
- HPGD (15-hydroxyprostaglandin dehydrogenase)
- SLC16A4 (solute carrier family 16 member 4)
- CP (ceruloplasmin)
- STAT1 (signal transducer and activator of transcription 1)
- TOP2A (DNA topoisomerase II alpha)
- GPX2 (glutathione peroxidase 2)
- CDCA4 (cell division cycle associated 4)
- CPS1 (carbamoyl-phosphate synthase 1)
- TPD52L1 (TPD52 like 1)
- GINS1 (GINS complex subunit 1)
- ALDH3A1 (aldehyde dehydrogenase 3 family member A1)
- PCP4 (Purkinje cell protein 4)
- MXRA5 (matrix remodeling associated 5)
- HILPDA (hypoxia inducible lipid droplet associated)
- ABCB6 (ATP binding cassette subfamily B member 6 (LAN blood group))
- NOTCH3 (notch receptor 3)
- CAMK2N1 (calcium/calmodulin dependent protein kinase II inhibitor 1)
- CXCL10 (C-X-C motif chemokine ligand 10)
- SULF1 (sulfatase 1)
- UBE2C (ubiquitin conjugating enzyme E2 C)
- RNASE4 (ribonuclease A family member 4)
- CCNA1 (cyclin A1)
- ROBO1 (roundabout guidance receptor 1)
- NID2 (nidogen 2)
- ASPN (asporin)
- RAP1GAP (RAP1 GTPase activating protein)
- AKR1B10 (aldo-keto reductase family 1 member B10)
- ST3GAL5 (ST3 beta-galactoside alpha-2,3-sialyltransferase 5)
- HES1 (hes family bHLH transcription factor 1)
- AKR1C1 (aldo-keto reductase family 1 member C1)
- EIF5A (eukaryotic translation initiation factor 5A)
- UBE2A (ubiquitin conjugating enzyme E2 A)
- NQO1 (NAD(P)H quinone dehydrogenase 1)
- DNAJB1 (DnaJ heat shock protein family (Hsp40) member B1)
- MDK (midkine)
- MGP (matrix Gla protein)
- TOPBP1 (DNA topoisomerase II binding protein 1)
- UGT2B28 (UDP glucuronosyltransferase family 2 member B28)
- CDK1 (cyclin dependent kinase 1)

Gene set: BRD-K76401790_JNK-IN-5A_A549_24_h_3.33_um
